# K562 EED226 1ΜM 24H

Organism: Homo sapiens
Source: Enrichr library Sciplex Drug Perturbation Signatures 2025
Set type: genes differentially expressed after treatment with a drug or compound
Resource: https://jaspar.elixir.no/

Up-regulated or higher (497):
AHDC1 SLC39A11 TUBD1 TMEM263 YAF2 ST7L ELP2 SIPA1L3 APAF1 LARS1 ZMYND11 PRAME MARCHF7 CPEB4 POLE2 PHKB PRR12 RAB3GAP1 DPY19L4 HAUS2 PEX26 SNRPB NSUN2 FANCC RAB10
TRIM33 ABCC5 NAV1 ARHGAP11B SORCS1 PARD3 SS18L1 CHD4 CCDC8 IMMP1L METTL22 DNPEP HMGCS1 TNFAIP8 RABGAP1L ATL2 ITGB1 NASP ZCCHC7 MAP7D1 SMG5 DLG5 ADAR PDSS1 SLC22A23
SEC23B WWOX BCAS3 AFG2A RERE LEPROT XKR3 PPM1G TRIM44 BLTP3A KANSL2 FLVCR1 RNF217 JMJD1C SPC25 SFMBT2 UBE2V2 PLCD1 ASXL1 ELOVL1 SF3B3 GDNF ZFYVE9 ATP2B1 TPGS2
CPED1 UPF2 BANP CRTC3 APPBP2 BCOR MINDY3 NUP160 ECD GPBP1L1 ZNF24 RRBP1 PKIB ARID4B SSR1 SNX29 SPIDR NRDC ASCC3 SIPA1L1 DDX49 PRPF6 ANKS1A URI1 LMAN1
ANAPC10 ANAPC16 WNT5B LSR GMPR SASH1 RFX2 MSH3 NEBL POFUT4 CTBP2 MAPK1 CRKL COPA RPS8 SLF2 ATP5F1B HM13 CALN1 DNA2 LTBP4 UTP20 TMEM248 XPR1 AHCYL1
PLEC SCAF11 RHEB PDSS2 GLCE OGA DOCK4 PRPF40B RELN PAIP1 SMIM7 EXOC4 KCNQ5 ARHGAP12 PSMB2 MGA RTN3 H2AC6 GLYR1 TBC1D5 ERCC6 RECQL ZSCAN12 WDFY3 PTPRA
ATP6V1A TM9SF2 MFSD12 RACK1 MTCH2 PHAX SOX5 SLC7A1 DST SDHB GAPDH BRD4 WAPL NUP54 CRADD EXOC6 ANKRD26 TMEM117 HADHB RTN4 YWHAE HAT1 CAPNS1 DGCR2 DLK1
CYSTM1 EIF2B3 RPS6 KLHL23 SOD1 TUFM GOLGA2 POLG2 FBXO46 RPLP2 ARHGEF12 METTL2B AGK FAM13A CCNB1IP1 FAM120A SUGP2 EXPH5 SULF2 ARID3A ATP2B4 STT3B ITGB5 SETD3 DYRK1A
AKAP10 CDK6 USO1 GNGT1 ACTN1 FBXO11 PTPN4 CDC14A MSL2 ESYT1 COX6A1 GNAQ ZNF100 RPL11 HECTD1 SHPRH CAMTA1 REEP3 IMMP2L ATP6V0A1 ATP2A2 ZNF655 SPAG9 DHX57 GLE1
PRR11 WDR20 USP49 SEC63 CALR EVI5 AP2A1 MPHOSPH10 RABGAP1 RALA NFATC2 STX18 FKBP14 METTL16 CNNM2 RLF RPL36A RPS6KA1 PHACTR4 SRPK1 ZFP64 HADHA MANBA DAG1 B3GALNT2
PHB1 PPARD NCAM2 ATG7 PCNT MAML2 SQSTM1 SAV1 HAUS6 SNX14 SLC7A11 KIF20B GOLM2 NOA1 SIL1 CHD1 CEP192 SEL1L3 DIDO1 DHRS3 PSMD1 PPM1E SPG7 MINK1 LGR4
PKD1 ZNF586 RNF138 RNF213 SLC30A5 SMARCC1 ARHGAP6 MELK CHCHD2 PLCL1 SMARCB1 SND1 NDUFV1 FAM178B ACAP2 ANKRD17 BRCA1 ANXA7 STIM1 SMC4 MARF1 KIF13A BCL2L1 ZNF507 N4BP2L2
KAZN PSMC4 ANKRD27 ATP6V0D1 RAB1A ARRB1 ANAPC1 HSD17B10 MRI1 NMU BCLAF1 DNAJC6 UBE2B COX20 CERS6 EIF3B KIF1B ZNF609 RPGR MYO9B NUCKS1 GABPB2 ARIH1 HIRA RRP12
COA7 ENOSF1 E2F3 SEC31A BNIP3L ATAD1 LDLR USP14 AMBRA1 SCAF1 BTNL9 NKTR MTHFR ALDH1A2 ACSM3 SLCO2B1 SLC9A8 CCNT1 SEPTIN11 FLNA FNDC3A HMMR FBXW11 SMAD5 TRIP12
RPL15 THUMPD2 NFIA AFDN SUSD1 IFITM3 CELF2 NECTIN2 CREM LMBR1 RUNX1 FGF13 KLHDC10 RPL13A NUCB2 PDS5A IL23R KDM3A PDCD4 SELENOI CUL1 USP7 OSBPL9 FIRRM USP12
PRPF4 KAT6B POLR3B CENPC IGF2BP3 WWP2 KARS1 KLF6 MBNL2 PPP1R16B GOLIM4 NIBAN1 NUCB1 LMAN2 TMEM41A GNB1 RSU1 LARP1 SUMF1 WWC2 PCSK6 IARS1 CCDC12 CCAR1 UBAP2
FAM133B SLC18B1 CPPED1 OSBPL5 ODR4 SEC22A CENPP FBXO42 INTS6L TRIM56 UBE2M DYM STEAP1B ARHGAP24 PIBF1 HBG1 TIMP1 XPO1 WDR59 INPP5B MAD1L1 CHD1L GMEB1 KDM6A DMD
NR6A1 DHCR7 MICU1 NPC1 ALG8 QTMAN ANKRD28 STAG2 GRAP2 CENPE CCT8 PARD3B JARID2 PSMB7 TMEM131L NVL TMEM192 PRP4K OLA1 LNX1 ARB2A WEE1 GAPVD1 NOP58 ARID1B
SRRM1 RAB6A RBBP8 DGLUCY SLC38A10 PTDSS1 KRT18 GIT2 TTC13 WNK1 IP6K1 HMGN3 FOXO3 GNL3L BMP2K RNF145 TSC22D2 KANSL1 UQCC1 UIMC1 KIAA0586 TGOLN2 APLP2 GORASP2 LIMS1
SLC25A16 SCLT1 PTK2 STX8 YTHDF1 SLC39A10 TAF3 ARF1 IQGAP1 CAVIN1 MAPK6 MTHFD1L EPB41L2 RBM39 KMT2A NCOR1 RFX7 DNAJC1 UBALD1 CCND2 RPL29 PUS7

Down-regulated or lower (499):
ABCA3 ABCC1 ABCF1 ACACA ACO2 ACSL3 ACSS2 ACTR2 ADAM10 ADAM17 ADAMTS14 ADCY7 ADD2 ADGRE5 AGO1 AGO3 AGPAT3 ALDOC ANAPC5 ANK3 ANKIB1 ANKLE2 ANKRD11 ANP32B ANTXR2
AOPEP AP3B1 ARHGAP18 ARHGAP21 ARK2N ARL15 ARL8B ARMH3 ASPH ASXL2 ATF7IP2 ATP5MC2 ATP6V1E1 ATRX ATXN10 ATXN2 BCAT1 BCAT2 BLTP1 BLTP2 BMPR1A BMPR2 BRAF BRIP1 BTBD7
BTRC CAMSAP2 CAPZA1 CAPZB CASS4 CBL CC2D1A CCDC150 CCDC88A CCND3 CD2AP CD58 CD59 CDC27 CDC5L CDCA8 CDH12 CDK13 CDK17 CDK8 CEP170 CEP295 CEP57L1 CEP85L CFAP161
CFAP70 CFLAR CIZ1 CLEC16A CLNS1A CMC4 CMIP CNOT4 COMMD10 COMT COP1 CSNK2A2 CSPP1 CSTPP1 CTCF CWF19L2 CXXC5 DCAF10 DCAF6 DCHS2 DCP2 DDB1 DDX39B DDX52 DDX6
DENND4A DHX15 DHX9 DIAPH1 DIP2B DLG1 DLGAP3 DNAJC11 DNM2 DOCK11 DOCK8 DOK7 DSTYK DTNBP1 DYNLL1 EFTUD2 EGR1 EIF1 EIF3L EIF4G1 EIF4G3 EIF5B ELF2 ELOVL5 EPB41
ERC1 ERCC6L2 ESYT2 ETNK1 EVL EYA3 F2RL3 FAF1 FAM13B FAM168A FANCI FASN FAU FBXL13 FBXO17 FDPS FKBP5 FLNB FOSL1 FTL FTO FUBP3 G3BP1 GALNT1 GALNT5
GAN GATA2 GATAD2B GBE1 GFM2 GIPR GLUL GMPS GNPDA1 GNPTAB GPATCH4 GPHN GPHRA GTF2E2 GTF2F1 GTF2IRD1 GTPBP10 GUSB HBG2 HCFC1 HDAC8 HERC1 HIPK2 HLCS HNRNPA2B1
HNRNPC HNRNPM HNRNPR HSP90AA1 HSP90B1 HSPD1 HUWE1 IBTK IFNAR2 ILRUN INO80 INSIG1 IPO11 ITFG1 ITFG2 KANK2 KAT2B KATNBL1 KDM3B KDM4C KDM5A KDM5B KIAA1328 KIAA1586 KIF5B
KIFC3 KLHL22 KMT2C KNL1 KNOP1 KPNA6 KRT19 LIMK2 LMAN2L LPIN1 LRBA LRCH3 LRP12 LRRC4B LRRC8B LRSAM1 LSG1 LSM3 LYRM4 MACF1 MACROD1 MAN1A2 MAN2A1 MAP4 MARCHF6
MARK3 MAST4 MBNL1 MCAM MCCC1 MCM4 MCM9 MCU MDN1 MED13 MED13L MED27 MEIOB METAP1 MFN2 MIA3 MICAL3 MINDY2 MIPOL1 MOB1B MON2 MRPS16 MRPS9 MSI2 MTCL2
MUSK MYO19 MYO1D NCK1 NCKAP1 NCOA1 NCOA6 NDUFA5 NDUFS5 NEDD4L NEK1 NELFCD NF1 NFAT5 NFATC3 NFE2 NFE2L2 NIPA1 NIPBL NLN NRF1 NUDT3 NUMB NUP210 NUP214
OIP5 OPA3 ORC3 OSBPL3 OXR1 P4HB PACS1 PAN3 PARK7 PAXIP1 PCDH9 PCED1B PCM1 PCSK7 PDE4A PDXK PFN1 PHC3 PI4KA PICALM PIP4K2A PITX1 PKM PLD3 POLR1A
POLR2B PPIB PPME1 PPP1R12A PPP2R2A PPP3CA PPP6R3 PRCC PRKAA1 PRKAR2A PRKCA PRKCB PRRC2C PSMA1 PSMF1 PSMG2 PTGES3 PTP4A2 PTPN7 PTPRJ QKI QRICH1 RAB31 RAB40C RAB7A
RAB8B RABGGTB RAD51B RALGDS RANBP10 RANBP9 RAP1B RARS1 RBM23 RCC1 REV3L RHAG RHOA RHOBTB1 RHOT1 RICTOR RMND5B RNF157 RNF169 RO60 RPL14 RPL18 RPL19 RPS11 RPS4X
RPS6KA3 RPS7 RSRC1 RUFY2 RUSC2 SAMD4A SAMSN1 SBF2 SCAI SCAND3 SCD SCFD1 SCMH1 SELENOF SENP6 SEPTIN9 SERF2 SERINC3 SETD5 SGMS1 SH2B3 SHCBP1 SLA2 SLC16A1 SLC25A15
SLC25A17 SLC25A3 SLC2A3 SLC35E3 SLC35F2 SLC38A1 SLC39A6 SLC6A6 SLC7A6 SLC8B1 SLTM SMAD2 SMAD3 SMAP2 SMCHD1 SMG7 SMIM44 SMPD4 SMYD3 SPRED2 SQLE SREBF1 SRGN SRRM2 SRSF4
SS18 SSBP2 ST3GAL2 ST3GAL3 ST6GAL1 STARD3 STARD7 STAT5B STAU2 STON2 STRBP STRIP2 STXBP5 SUMF2 SZRD1 TAF1 TAF15 TAPBP TAPT1 TASOR2 TBCD TENM1 TESK2 TET2 TET3
TFDP1 TFRC TGFB1 THOC2 TIAM2 TMBIM6 TMEM167A TMOD1 TMOD3 TNKS TNPO1 TNPO2 TNRC6A TOM1L1 TOMM40 TOP1 TPP2 TPR TRAPPC10 TRAPPC3 TRMT2A TRNAU1AP TRPC4AP TRPM7 TTC17
TTC9C TTLL12 TUBA1B TUSC3 TXNIP TYW1 UBAC2 UBE2J2 UBE2N UBE3C UBL4A UBN1 UFD1 UGGT1 UNC13D USP15 USP32 USP33 USP9X UVRAG VAV1 VCL VIM VPS13A VPS13C
VPS13D WARS1 WASF2 WASL WDFY2 WDR26 WDR44 WDR75 WTAP YBX1 YES1 YWHAB ZFAND3 ZFPM2 ZHX1 ZHX3 ZMPSTE24 ZMYND8 ZNF106 ZNF292 ZNF652 ZNF800 ZNF83 ZNHIT6
